# MCF7 MOTESANIB DIPHOSPHATE 100NM 24H

Organism: Homo sapiens
Source: Enrichr library Sciplex Drug Perturbation Signatures 2025
Set type: genes differentially expressed after treatment with a drug or compound
Resource: https://jaspar.elixir.no/

Up-regulated or higher (498):
TRIM37, RPS14, PHLDA2, GIGYF2, FBXW11, CMIP, LMX1B, PYDC1, MARVELD2, HP1BP3, SEPTIN9, ARSD, URB1, CCND1, GNAS, RPL7A, VEZT, YTHDF1, MAPK9, MAP2K3, SMYD3, SPAG9, ALMS1, SELENOT, CPSF7,
ATXN2, SET, UBE4B, PLIN4, LARP1, NBEA, HSPD1, FLNA, FBH1, CTNNB1, DCLK1, MTDH, SNRPB, RPS7, DTNB, LARP4B, NHS, HDGFL3, AEBP2, NQO1, RNF43, USP8, RPS24, NFE2L2, PTPN1,
ACTG1, BSG, ARHGAP5, BTAF1, TNS3, DHX57, AKAP9, PIP5K1A, BTG1, TNRC6A, PKN2, CTTN, ATP11A, IRAK1, RPSA, DOK7, PSMD1, RPS5, COBLL1, KIDINS220, SYT12, DEK, MAP4, FARP1, CYFIP1,
DDX56, ZFR, UBE3C, SF3B3, SERBP1, SNX27, COMMD2, ST3GAL1, MAD1L1, WWOX, ATXN3, RAB33B, FAF1, SFXN1, RNF115, FIS1, TRIO, TBC1D2B, CEP104, ADISSP, ANKS1A, PLCH1, APRT, RNF213, ATMIN,
RPLP1, MAP7, IGSF1, CHMP1A, RPL4, CEP192, NPM1, USP48, ATP6V0E1, IQGAP1, SMARCA4, MICU2, FEZ2, NCOA3, ITGB1BP1, DIAPH1, PABPC1, PRSS23, USP37, PSMC5, ROCK2, MRPL37, COX6A1, HS6ST3, PIAS3,
LRP6, RPS11, SNED1, ICE2, BPTF, CDK5RAP2, STIL, IPO7, ITPR2, ENO1, FREM2, SLC39A11, DENR, USP43, UBL4A, RPS4X, ARPC1B, CSNK1A1, INPP4B, RHBDD1, MRPL13, VRK2, AGO2, EPB41L5, SLC12A2,
TJP1, CLN6, AFG2A, RPL5, XIAP, ZNF106, KLHL36, CALM1, VASP, IRF3, PSMA7, ABHD12, RBFOX2, TM7SF3, PIGT, CTNNA1, FAM222B, TOB1, ATP5F1E, EEF2, FAF2, SDHB, RPL7, HNRNPU, APPBP2,
LRRFIP1, CLU, DST, PPP1R13B, NUCKS1, MAZ, IER3, SNRPC, TXNL4A, HOOK2, ITGB4, VHL, BACE1, RBM3, DDX6, DAND5, SMC3, BRD3, FOXK2, PXDN, NEDD4L, DLGAP4, NCOA4, NUP133, FTH1,
YWHAB, CTBP2, RPL15, GPHN, DOCK1, BASP1, NOCT, TNFRSF10B, TRIM28, POTEF, CTNND2, TUBB, FXYD3, SCAPER, TNFRSF12A, PTGES3, TMEM87A, COASY, ABHD18, FTSJ3, SPIDR, MRPL14, KRT8, SNRNP70, PRKAR1B,
NAA50, CCDC125, PTPN11, FAM13B, TMSB10, QRICH1, IQANK1, FANCI, AGAP1, HUWE1, MYBL2, ITPRID2, PPM1G, RPL7L1, DDB2, CEP78, SCLT1, RNF149, DERL1, KDM2A, MMS22L, MTPN, POLR1A, HSPA8, GEN1,
SLC29A2, EVL, RXRA, MELK, VPS45, RMND1, PTPRF, CENPP, PSMA4, ZCCHC7, EPB41L2, CLNS1A, ARHGEF3, ARRDC1, PHGDH, HEBP2, GRB2, LMBRD2, DGKH, JMJD1C, CSNK1G2, TOMM20, SLC25A1, GXYLT1, VPS13D,
RPL8, PRR14L, HSP90AA1, H2AJ, PSMD2, SERPINA2, SELENOI, IQCE, MTHFD1, PPM1D, SERPINA3, WNK1, CELF1, FASN, BICD1, SDK1, MYO1D, IRS1, PTBP3, NSD1, SMG6, PSME4, UBR2, MDN1, MED13,
ARB2A, GTF3C4, KPNA6, TUBD1, CCT4, COX4I1, EIF4G2, TTC3, TPR, ATAD2, PPP1CA, USP14, RASGRP1, IVD, H3-3B, RPL3, CKAP5, MYO9A, NAA15, TAX1BP1, PTGES2, NPLOC4, EPN2, MBNL1, HM13,
LEMD3, AUP1, PAXBP1, MMAB, HSPA9, SFPQ, CNNM2, TOP2A, RPL32, TRAPPC9, MBOAT7, CTSD, EIF3B, SSH2, CACNA1D, GAPDH, CAP1, GAREM1, UBE2I, MSI2, ZNRF3, ANKIB1, ZDHHC24, PXMP2, LASP1,
DNAJB6, RC3H2, COMMD1, GNB5, FRMD5, GLO1, FAU, SH3RF1, PACS1, ANKRD28, RBM8A, RPS8, RPS23, RPL37, UBB, MYL6, CSDE1, UBN2, TTC28, UBE2G1, PFKP, GNA13, RPLP0, HDGF, XRCC5,
ZFP36L2, RAB22A, DYNC1H1, AUTS2, YWHAZ, TUFM, VKORC1L1, SSB, ORC4, HNRNPR, RABL6, SLC25A24, USP3, TASOR2, WDR33, MTA3, EIF2S1, KPNB1, RRP1B, ATP5F1C, COLGALT1, EIF4G3, PRRC2C, FGD4, RTRAF,
SPRED2, DNASE1L1, IMPDH2, BAZ1A, H2AZ1, NPTN, ZKSCAN1, UBE2M, LAMTOR4, PLEKHM2, EXOC4, BMPR2, EEA1, DCDC2, OSBPL2, SLC39A6, PEX14, APP, TUBA1B, RFWD3, TBC1D9B, ZNF704, RPL39, ATG14, RANBP17,
ILF3, TBC1D30, PREPL, ATAD1, SLC7A1, GNPDA1, SYTL2, AKAP11, PRSS8, BMP7, ARHGDIA, PTPRG, CHD9, SPTAN1, TPST1, PCSK6, PRDX2, CBX5, HSPH1, DCTPP1, RPS3A, PTPN2, RPS27A, ATXN2L, ATXN1,
RPLP2, PSMB7, CRK, TAF3, ZFAND3, PHACTR4, PRDX1, RBBP7, RPL13A, RPS2, SYNCRIP, SRRM2, RSL1D1, CLEC16A, PERP, ZFX, EIF3I, PPP2R1A, SPECC1, NCAM2, ZC3H4, KMT2A, CCNI, XXYLT1, OLA1,
ATP11C, CAPNS1, FMN1, SLC35E1, STIP1, PLEKHB2, PARD3, CNOT1, EIF2AK4, RPS21, ERBB4, TKT, RPS6KA3, ORAI2, PCNX2, RSRC1, STC1, RMND5B, MTCH2, AVEN, YWHAE, WDFY3, XYLB

Down-regulated or lower (498):
ABCA12, ABCA5, ABCF1, ACBD6, ACSL3, ADAMTS19, ADD1, AFAP1, AGR2, AGR3, AK1, AKAP8L, ALCAM, ALDH6A1, AMZ1, ANAPC5, ANKRD11, ANKRD17, ANKRD27, ANKS1B, ANO10, APBB2, APTX, ARFGAP1, ARHGAP21,
ARL15, ARSG, ASCC3, ASH1L, ATF5, ATG13, ATG7, ATP2B1, ATP2B4, ATP2C1, ATRNL1, ATXN7L1, BCAR3, BCAS3, BCAS4, BICRAL, BIRC6, BMPR1A, BRIP1, BTBD7, C1QBP, CA12, CA4, CACYBP, CADPS2,
CALCR, CALML5, CAPZB, CCDC170, CCDC47, CCSER1, CD9, CDH15, CDK13, CDKL1, CEACAM5, CELSR1, CENPB, CENPK, CEP95, CHCHD3, CHD6, CHD8, CHURC1, CLIC4, CNOT2, COG5, COG6, COG7, COL4A5,
COPS3, COQ10B, COX5B, COX6C, COX8A, CPA6, CPEB3, CPSF1, CRIP2, CUX1, CYRIB, DAAM1, DCAF5, DCAF7, DDAH1, DENND1B, DEPTOR, DIDO1, DLC1, DLG1, DLG5, DNAJC7, DNMBP, DOCK9, DPM1,
DPY19L4, DPYD, DSCAM, DSPP, DSTN, DSTYK, DYNC2H1, DZIP3, EEIG2, EFL1, EIF2AK2, ELAPOR1, EMC3, EPHA6, EPHB4, ERI3, ESCO1, ESR1, ESYT1, EVI5, EVPL, EXOC7, EXT1, FAM168B, FAM199X,
FAXDC2, FBXL17, FBXO38, FCHO2, FCHSD2, FGF12, FHIT, FLNB, FNDC3B, FOXP1, FZR1, GATAD2A, GATAD2B, GFRA1, GNA14, GNGT1, GOLGA2, GPATCH8, GREB1, GRHL2, GRIK5, GRN, GSN, GTF2F1, GTF2IRD1,
H1-10, H2AC6, H2BC5, H3C4, H4C8, HDLBP, HECTD4, HERC1, HGS, HIF1A, HIP1, HLA-E, HMCN1, HNRNPA2B1, HNRNPH1, HSPA4, HSPB1, ICA1, IFI6, IFITM3, IFT122, IGF1R, IGFBP5, IMMP2L, INPP5A,
INSIG1, INVS, IQCN, ITGB1, ITSN1, JADE2, JPT1, KANSL1, KANTR, KAT6B, KCNK6, KDM2B, KDM4B, KDM5A, KIAA0319L, KIF18A, KIF1B, KIFAP3, KMT5B, KNTC1, KRCC1, KRT18, KYNU, LAMP2, LAPTM4A,
LARGE1, LDLR, LDLRAD3, LITAF, LLGL2, LMNB1, LNX1, LPCAT1, LRIG1, LRP10, LRP12, LRP1B, LRRFIP2, LSM14A, LTN1, MACC1, MACF1, MACROD2, MALRD1, MAML3, MAN2A1, MAP3K1, MAP3K2, MAP4K4, MAP4K5,
MAPKAP1, MARF1, MAST4, MBNL2, MBTD1, MBTPS1, MCCC2, MCM9, MCU, MDGA2, MED13L, MED27, MED6, MEF2A, METTL25, MGAT5, MICU1, MIER1, MIS18BP1, MKLN1, MLLT10, MLPH, MON2, MPP7, MRPL30,
MRTFA, MTR, MUSK, MVD, MYB, MYH10, MYH14, MYH9, MYO16, NAA25, NAALADL2, NARS2, NAV1, NAV2, NCKAP5, NCOA2, NCOR1, NDUFB7, NDUFS5, NEDD9, NEK7, NHSL1, NIPAL2, NLK, NOS1AP,
NPAS3, NPEPPS, NPNT, NR6A1, NRCAM, NRDE2, NRG3, NRIP1, NSMCE2, NT5DC1, NUBP2, NUFIP2, NUP205, NXNL2, OFD1, OSBPL1A, OSGIN2, PAPSS2, PARD6B, PARP14, PBX1, PBX3, PCMTD1, PDE7A, PDE8A,
PDSS2, PHF14, PHIP, PHYKPL, PIGB, PIP4K2A, PITPNC1, PKIB, PLCXD3, PLEC, PLEKHA6, PLXDC2, PMEPA1, POLR2A, POLR2J, PPDPF, PPIL2, PPIP5K2, PPM1E, PPP2R5C, PPP2R5E, PRDX5, PRLR, PRPF40A, PRPF6,
PRRC2A, PRRC2B, PSMD6, PSMD7, PSME1, PTBP2, R3HDM2, RAB31, RAB3D, RAB40C, RABGAP1, RABGAP1L, RABGEF1, RAD21, RAD51B, RALGPS2, RALY, RANBP9, RAP1B, RARS1, RBBP5, RBL2, RBM47, RC3H1, RCC2,
RDX, RECQL5, RERE, RFX3, RFX7, RGS6, RHOBTB3, RIGI, RIN2, RNASE3, RNF13, RNF24, RNF38, RPL30, RPRD2, RPS25, RPS29, RPS6KC1, RREB1, RSF1, RUFY2, RUNX1, S100A10, SCAMP2, SCUBE2,
SEL1L, SEMA3C, SENP6, SENP7, SESN1, SETD2, SF3B2, SFI1, SGCG, SGO2, SH3BP5, SIAH2, SIDT1, SIL1, SKA2, SLC24A3, SLC2A10, SLC35F5, SLC38A1, SLC6A14, SLC9A7, SMG9, SMURF1, SMURF2, SND1,
SNRPA1, SNX14, SNX24, SPATA17, SPPL2A, SPTLC2, SPTSSB, SRGAP1, SRGAP2, SRP54, SRPK2, ST3GAL2, STAG2, STARD10, STAT3, STIM2, STK38, STK38L, STRN3, SULF2, SUN1, SYBU, SYCP2, SYNE2, SYPL1,
SYT10, SYTL5, TANC2, TBC1D9, TBK1, TBL1X, TBL1XR1, TECPR2, TET2, TFAP2A, THADA, TLE1, TMBIM6, TMEM150C, TMEM164, TMEM39B, TMSB4X, TOM1L2, TP53BP1, TPBG, TPD52, TPM1, TPM4, TPX2, TRIM24,
TRIP12, TRPM7, TTC39B, TTLL10, TULP4, TXNIP, TYW1B, UBE2H, UBE2K, UBE3D, UBR5, UBXN7, UGCG, UGDH, UNC45A, UNK, USP32, USP33, USP34, UTRN, VIRMA, VSIG10, VTI1A, WDR26, WHRN,
WWC1, XPNPEP3, XPO1, XPO7, XPR1, XRN1, YLPM1, ZBTB43, ZC3H14, ZDHHC20, ZDHHC7, ZER1, ZFHX3, ZHX2, ZMYM4, ZNF148, ZNF516, ZNF594, ZNF627, ZNF652, ZNF706, ZNF786, ZNF875
